Organism: Homo sapiens
Source: Harmonizome dataset Tahoe Therapeutics Tahoe 100M Perturbation Atlas
Set type: drug perturbation
Association: gene-drug perturbation associations by differential expression of gene following drug perturbation
Measurement: gene expression by RNA-seq

Increased expression (100):
GAPDH, HMGA2, SEMA3C, YAP1, EGR1, PFN1, ERO1A, PPIA, INTS6, FTH1, JMJD1C, AREG, PITPNC1, RPS2, ROBO2, NHSL1, RPS6, IMMP2L, RRM2, TAS2R14, ASPH, DIP2B, RAB7A, CDH12, MBD5,
PCDH9, WWOX, EHBP1, LRMDA, BABAM2, PHLDA1, RPS14, WDPCP, DENND5A, TPT1, PRH1, EPHA5, ANK2, RCOR1, ANKS1B, RPL11, EIF4H, RPS8, MCL1, NEGR1, HMGA1, KCMF1, L3MBTL4, RPL7, EEF1A1,
AGO3, AGAP1, PMEPA1, RPS23, RTN4, ATF7, TTLL3, VMP1, EXOC4, BCHE, RFFL, HNRNPC, PARD3B, CCN2, PDGFC, RPS20, KTN1, PRELID2, RPL21, ASXL2, NAV3, RPTOR, SERTAD2, HOMER1, TTC17,
KCNQ5, PRELID1, POTEF, RSU1, TAPBP, AHRR, ERC1, MSRB3, CDKAL1, TIMP2, FASN, SCD, RPL9, FGFR1, RPS26, TNRC18, RPS12, RPL17-C18orf32, DIAPH3, GBE1, KIAA1328, OGDH, PIK3R3, SESN2, FOSL1

Decreased expression (100):
- ALDH1A1 (aldehyde dehydrogenase 1 family member A1)
- TMSB10 (thymosin beta 10)
- VIM (vimentin)
- CELF2 (CUGBP Elav-like family member 2)
- BIRC3 (baculoviral IAP repeat containing 3)
- HNRNPA2B1 (heterogeneous nuclear ribonucleoprotein A2/B1)
- ANXA1 (annexin A1)
- AHNAK (AHNAK nucleoprotein)
- MMP12 (matrix metallopeptidase 12)
- HSP90AB1 (heat shock protein 90 alpha family class B member 1)
- ERBB4 (erb-b2 receptor tyrosine kinase 4)
- DST (dystonin)
- SLC38A2 (solute carrier family 38 member 2)
- HNRNPU (heterogeneous nuclear ribonucleoprotein U)
- LOC112694756 (uncharaterized LOC112694756)
- LMO7 (LIM domain 7)
- CLDN1 (claudin 1)
- EEF2 (eukaryotic translation elongation factor 2)
- RPS27A (ribosomal protein S27a)
- HSPA5 (heat shock protein family A (Hsp70) member 5)
- PDE4D (phosphodiesterase 4D)
- EIF4A2 (eukaryotic translation initiation factor 4A2)
- ADGRG6 (adhesion G protein-coupled receptor G6)
- PTMA (prothymosin alpha)
- STARD4 (StAR related lipid transfer domain containing 4)
- HSP90B1 (heat shock protein 90 beta family member 1)
- ARL6IP1 (ARL6 interacting reticulophagy regulator 1)
- UBC (ubiquitin C)
- SNCA (synuclein alpha)
- MYL12B (myosin light chain 12B)
- RAD21 (RAD21 cohesin complex component)
- CALR (calreticulin)
- SMURF2 (SMAD specific E3 ubiquitin protein ligase 2)
- XPO1 (exportin 1)
- TOP2A (DNA topoisomerase II alpha)
- ATP5F1B (ATP synthase F1 subunit beta)
- MDM2 (MDM2 proto-oncogene)
- NPM1 (nucleophosmin 1)
- KDM3A (lysine demethylase 3A)
- DDX5 (DEAD-box helicase 5)
- BIRC6 (baculoviral IAP repeat containing 6)
- GJA1 (gap junction protein alpha 1)
- MYL6 (myosin light chain 6)
- PABPC1 (poly(A) binding protein cytoplasmic 1)
- PGK1 (phosphoglycerate kinase 1)
- PRKDC (protein kinase, DNA-activated, catalytic subunit)
- ENO1 (enolase 1)
- DLC1 (DLC1 Rho GTPase activating protein)
- CANX (calnexin)
- NAP1L1 (nucleosome assembly protein 1 like 1)
- KIF5B (kinesin family member 5B)
- HNRNPH1 (heterogeneous nuclear ribonucleoprotein H1)
- TXNRD1 (thioredoxin reductase 1)
- ZBTB20 (zinc finger and BTB domain containing 20)
- YES1 (YES proto-oncogene 1, Src family tyrosine kinase)
- CRISPLD1 (cysteine rich secretory protein LCCL domain containing 1)
- DYNC1H1 (dynein cytoplasmic 1 heavy chain 1)
- CARD16 (caspase recruitment domain family member 16)
- CXADR (CXADR cell adhesion molecule)
- ANKRD28 (ankyrin repeat domain 28)
- PJA2 (praja ring finger ubiquitin ligase 2)
- PCDH7 (protocadherin 7)
- NCAPD2 (non-SMC condensin I complex subunit D2)
- TPI1 (triosephosphate isomerase 1)
- IFIH1 (interferon induced with helicase C domain 1)
- SPAG9 (sperm associated antigen 9)
- RPL4 (ribosomal protein L4)
- PSMD2 (proteasome 26S subunit ubiquitin receptor, non-ATPase 2)
- ECT2 (epithelial cell transforming 2)
- HNRNPK (heterogeneous nuclear ribonucleoprotein K)
- CCT4 (chaperonin containing TCP1 subunit 4)
- G3BP1 (G3BP stress granule assembly factor 1)
- ZNF217 (zinc finger protein 217)
- SLC25A36 (solute carrier family 25 member 36)
- PCBP2 (poly(rC) binding protein 2)
- HDLBP (high density lipoprotein binding protein)
- SLC2A3 (solute carrier family 2 member 3)
- DDX3X (DEAD-box helicase 3 X-linked)
- DPYD (dihydropyrimidine dehydrogenase)
- TEAD1 (TEA domain transcription factor 1)
- LARS1 (leucyl-tRNA synthetase 1)
- CDK6 (cyclin dependent kinase 6)
- ACTR2 (actin related protein 2)
- EGLN1 (egl-9 family hypoxia inducible factor 1)
- NCOR1 (nuclear receptor corepressor 1)
- SLC38A1 (solute carrier family 38 member 1)
- CRIM1 (cysteine rich transmembrane BMP regulator 1)
- PTGES3 (prostaglandin E synthase 3)
- NUCKS1 (nuclear casein kinase and cyclin dependent kinase substrate 1)
- OXR1 (oxidation resistance 1)
- U2SURP (U2 snRNP associated SURP domain containing)
- FUS (FUS DNA/RNA binding protein)
- LMAN1 (lectin, mannose binding 1)
- USP34 (ubiquitin specific peptidase 34)
- DHX36 (DEAH-box helicase 36)
- SERPINB2 (serpin family B member 2)
- RPS24 (ribosomal protein S24)
- DSPP (dentin sialophosphoprotein)
- MED13L (mediator complex subunit 13L)
- MARCHF6 (membrane associated ring-CH-type finger 6)

Gene set: Nimesulide_A-427
Nimesulide perturbation in A-427 cell line (Tahoe Therapeutics)
